# Jmjd1c Bone marrow cells GSE75579

Organism: Mus musculus
Source: Enrichr library RNA-Seq Disease Gene and Drug Signatures from GEO
Set type: genes differentially expressed between conditions of a GEO RNA-seq study
Resource: http://www.ncbi.nlm.nih.gov/geo/

Up-regulated or higher (499):
Unc13d, Dnm2, Fth1, Coro7, Rpa1, Cdk4, Acot7, Msh2, Sf3b3, Ruvbl2, Gars1, Ppp1ca, Sema4d, Puf60, Cfl1, Apobec3, Dnmt1, Cnot9, Snx3, Ywhaz, Tacc1, Rbck1, Gbp6, Ak2, Lcp2,
P4hb, Slc25a39, Stat3, Cmtm7, Gm12918, Smarcb1, Sf3b2, Hnrnpdl, Sae1, Hmgn2, Wdr6, Ly6e, Arpc4, Uqcrfs1, Tmem123, Ywhaq, Eif5a, Mcm7, Pfkl, Mcm5, Ywhae, Mcm4, Ndufa10, Cd34, Set,
Wdr18, Spn, Arid1a, Wbp11, Smc1a, Hnrnpl, Ctsd, Kmt2d, Edem2, Ubap2l, Mcm3, Actr3, St13, Srrm2, Park7, Snd1, Rftn1, Cstf2, Hk1, Rnaset2b, Stt3a, Mpl, Ca2, Rpl8, Ncapd2,
Ucp2, Ifitm2, 9530068E07Rik, Rab14, Gart, G3bp1, Fen1, Slc38a10, Arpc5, Hmgn1, Arglu1, Bin2, Atp2a3, Stk16, Ube2v1, Eftud2, Sdha, Il17ra, Ddx39b, Arhgef2, Chchd2, Psmb8, Tsc22d4, Cbx3, Ddost,
Rpn2, Stip1, Pgam1, Arcn1, Pdia6, Hdlbp, Atp5f1d, Cltc, Rbbp4, Cyfip2, Sptbn1, Flna, Cdc6, Akap13, Cggbp1, Tmbim6, Eef1g, Ppia, Azin1, Ywhab, Ide, Dut, Pum1, Sec61a1, Hspa9,
Eif4g2, Cux1, Slc44a2, Vim, Ewsr1, Hmga1, Abcf1, Eng, Abcg1, Aldh2, Slbp, Hmgb1, Myl12b, Calr, Tcp1, Rfc2, Cherp, Flii, Grk2, Vcp, Naa12, Rnps1, Tcof1, Arid1b, H2-K1,
Slc1a5, Sf3b4, Ranbp1, Phgdh, Cct5, Msn, Pcna, Adam10, Sumo2, Fkbp4, Il2rg, Numa1, Hnrnpa2b1, Spcs3, Atp1b3, Cdk6, Slc39a11, Ppm1g, Timeless, Tax1bp1, Jak1, Hsp90aa1, Wdr1, Gm7336, Acly,
Pfas, Ptges3, Lcp1, Snrpb, Copa, Tkt, Uhrf1, Cnbd2, Muc13, Rpl13, Slc25a3, H13, Tm9sf2, Fkbp1a, Sf1, Tapbp, Cbx5, Myc, Padi4, Pabpc1, Mybbp1a, Pold1, Slc25a5, Ikzf1, Igfbp4,
Rpn1, Cct2, Tap2, Pa2g4, Syncrip, Ptma, Lbr, Mdh2, Dtl, Myb, Gapdh, Stmn1, Mif, Iqgap1, Pdcd4, Pdcd6ip, Nop53, Kpna2, Sec31a, Rasa3, Mcm6, Atad2, Mthfd1, Ruvbl1, Dbnl,
H2az1, Stat5a, Hspd1, Nkg7, Slc38a2, Txlna, Mlec, Anp32e, Tfr2, Ap2m1, Selplg, Ivns1abp, Hmgb3, Ubc, Ube2i, Pdia3, Shmt2, Cnbp, Eif2s3x, Mtpn, AC149090, Cct7, Ganab, Eif1, Ssrp1,
Tln1, Emb, Csf3r, Tecr, Lgals9, Srsf6, Zfp706, Rbbp7, H2-D1, Lrrc59, Brd3, Eprs1, Ptprcap, Canx, Pkm, Gpi1, Etv6, Prep, Chd9, Rab1b, Tubb4b, Usp10, Ywhah, Ube2l3, Cct4,
Coro1c, Impdh2, Usp5, Kit, Nucleolin, Slc25a51, H2ax, Fcho1, Tram1, Mbnl1, Arhgap45, Serp1, Emilin1, Dynlt1b, Notch2, Uba1, Tpm3, Ighm, Eif4g1, Nucks1, Eif3a, Ssr1, Klf13, Skp1, Cd47,
HIST1H2AP, Slc75a1, Banf1, Dnajc9, Acsl5, Mgat1, Gtf2i, Csnk1a1, Arpc2, Nsun2, Tex2, Ints7, Cox5a, Ywhag, Atp5f1b, Fkbp8, Pebp1, Nherf1, Eif4a1, Eno1, Cdca7, Vars1, Nucb1, Smarca4, Rbm14,
Actg1, Ptbp1, Itm2b, Psmd2, Anapc5, Rbm38, Os9, Plac8, Hmgb2, Cyb5b, Capzb, Hspa5, Dpysl2, Nopchap1, Jak3, Api5, Ogdh, R3hdm4, Rpl14, Rasal3, Hnrnpf, Pml, Ppif, Rsrp1, Hsp90ab1,
Metap2, Kctd10, Tspan13, Aldh18a1, Prdx6, Tmed2, Laptm5, Ubb, Sell, Scd2, Prtn3, Paics, Rps7, Gltp, Plppr3, H2-Q7, Myl10, Gm5641, Zyx, Ddx21, Nedd4, Prpsap1, Smarcc2, Cct3, Spcs2,
Rrp1, Eif4e, Nfatc1, Srrm1, Ccar2, Actn4, Hnrnpu, Gm21596, Sf3a1, Eif3l, Tagln2, Frmd8, Nutf2-ps1, Ldha, Nono, Srrt, Ddx1, Nfic, Hnrnpk, Tmed10, Rfc5, Adgrg1, Oaz1, Aurkb, Calm3,
Miga1, Prkar1a, Lgals3bp, Meis1, Dapp1, Macroh2a1, Idh2, Ran, Tcf25, Srgn, Lig1, Ddb1, Ripor1, Eif5, Rrm1, Psmd1, Hells, Tubb5, Ilf3, Gpx1, Npm1, Adgrl4, Rac2, Papola, Ezr,
Nap1l1, Rpl29, Tuba1b, Thbs1, Cdc37, Dnaja2, Pfn1, Rrm2, Top2a, Trap1, Myh9, Lmo2, Tap1, Gnai2, Surf4, C1qbp, Cct8, Tsc22d1, Caprin1, Plec, Eif4h, Snrpa, Thrap3, Limd2, Psmd7,
Tbc1d9b, Ndufs2, Trp53, Ipo5, Srpk1, Umps, Actr1a, Tuba4a, Ipo9, Pitpnc1, Zfp422, Fam107b, AI467606, Med1, Grip2, Nup210, Rab11b, Mta2, Anks1, Parp1, Hnrnpm, Cox8a, Nop56, Acap1, Tacc3,
Got2, Cep85, Cd81, Phrf1, Rangap1, Add1, Ythdf2, Mcm2, Naa50, Me3, Fut8, Rps2, Ifi47, Sod1, Tfdp1, Arhgdia, Actb, Dtnbp1, Gnb1, Jpt2, Ubap2, Txnl1, Hnrnpa1, Pim1

Down-regulated or lower (497):
Ltap1, 9930111J21Rik2, Washc4, AB124611, Abi1, Acp5, Adgre1, Adgre4, Aif1, Aldh3b1, Alg11, Alox5ap, Anxa1, Anxa2, Anxa3, Anxa5, Apobec1, Arhgap15, Arrdc3, Asah1, Asb3, Ash1l, Atp6v0b, Atp6v0e, Atp6v1e1,
Atrx, AW822252, Banp, BC017643, BC028528, Bicd1, Blvra, Iglv1, Bnip3l, Btg2, C1galt1c1, C1qb, C3, C3ar1, Calcrl, Calm2, Camp, Capg, Ccl3, Ccl4, Ccl6, Ccl9, Ccpg1, Ccr2, Ccr9,
Cd1d1, Cd200r3, Cd209a, Cd300a, Cd36, Cd52, Cd53, Cd68, Cd74, Cd83, Cd84, Cdadc1, Cdh1, Cept1, Chek2, Chil3, Chmp1a, Chmp5, Ckb, Clec10a, Clec12a, Clec2i, Clec4a1, Clec4a2, Clec4a3,
Clec4b1, Clec7a, Clk1, Cnn3, Commd8, Cox7a2l, Cpa3, Cpq, Crebrf, Crip1, Csf1r, Cst3, Ctsb, Ctsc, Ctsg, Ctsh, Ctsk, Ctss, Ctsz, Cx3cr1, Cyba, Cybb, Cyp11a1, Cyp4f18, Ddx3y,
Dnaja1, Dntt, Dpp4, Dstn, Dusp6, Dynll1, Dynlt3, Ebi3, Eef1a1, Eef2, Eif2s3y, Eif3k, Eif3m, Eif4a2, Elane, Emcn, Erdr1x, Ets1, Evi2a, F13a1, Fam114a2, Fcer1g, Fcgr2b, Fcgr3, Fcgrt,
Fcnb, Fgd2, Fgd4, Fgr, Fis1, Flt3, Fn1, Ftl1, Fxr1, Galk2, Gbp2, Gem, Gimap6, Gimap8, Glipr1, GM10160, Gm10163, Gm10275, Gm10288, Gm10443, Uba52rt, Gm14303, Gm15427, Gm15446, Gm15500,
Gm15501, GM15662, Gm17131, Gm17132, Ubb-ps, Rpl35rt, Mtrnr2l7, Gm29013, Gm29216, Gm37515, Gm4149, Gm42669, Gm42927, Gm4332, Gm4613, Gvin-ps6, Gm5111, Rps7-ps3, Rps27a-ps3, Gm9385, Gm9794, Gm9843, Gmfg, Gng10,
Gpr141, Gpr183, Gprasp1, H2-Aa, H2-Ab1, H2-DMb1, H2-Eb1, H2-Ob, H3f3a, H3f3b, Hba-a2, Hbb-bs, Hbb-bt, Hbp1, Hcls1, Hdc, Hfe, Hmox1, Hp, Hpgd, Hspa8, Ly6a2, Id2, Idh1, Ifi203,
Ifi27l2a, Ifit3, Igha, Ighg2b, Ighg2c, Ighv1-18, Ighv1-53, Ighv1-81, Ighv2-9-1, Ighv3-6, Ighv6-3, Ighv7-1, Ighv9-3, Igkc, Igkv1-110, Igkv1-117, Igkv1-135, Igkv15-103, Igkv16-104, Igkv12-46, Igkv14-111, Igkv17-127, Igkv2-137, Igkv3-4, Igkv4-55,
Igkv4-57, Igkv4-59, Igkv4-68, Igkv4-70, Igkv4-80, Igkv5-39, Igkv5-43, Igkv6-15, Igkv6-23, Igkv8-28, Igkv9-120, Iglc1, Iglc2, Iglc3, Iglv2, Igsf6, Il12a, Il13ra1, Il16, Irf7, Itgb2, Jchain, Jmjd1c, Kdm5d, Klf10,
Laptm4a, Lars2, Lat2, Ldhb, Leprot, Lgals1, Lgals3, Lgmn, Lilrb4b, Lilrb4a, Lmbrd1, Lpl, Lsm7, Lsp1, Lst1, Ltf, Luc7l2, Ly6c2, Ly86, Lyz1, Lyz2, Lztfl1, Maged2, Map1lc3b, Mcpt8,
Mdm4, Mfng, Mgl2, Mgst1, Milr1, Mllt3, Mmachc, Mndal, Mpeg1, Mpo, Mpp1, Mpv17, Mrc1, Ms4a2, Ms4a3, Ms4a4c, Ms4a6b, Ms4a6c, Ms4a7, mt-Atp6, mt-Co1, mt-Co2, mt-Co3, mt-Cytb, mt-Nd1,
mt-Nd2, mt-Nd3, mt-Nd4, mt-Nd5, mt-Nd6, Myo1f, Naaa, Ncf1, Ncf2, Ndufb11, Ngp, Niban1, Npc2, Ca1, Oga, Oxr1, Pak1, Pan3, Pcmtd2, Pea15a, Pex2, Pfdn5, Phyh, Pirb, Plbd1,
Pld4, Plin2, Pltp, Pnisr, Pnp, Pnpla7, Pnrc2, Ppfia4, Ppie, Ppil2, Ppp1r9a, Ppt1, Prcp, Prkaa1, Prss34, Psap, Pten, Ptpn6, Ptpro, Ifi209, Rab3gap1, Rabgap1, Rassf4, Rbm3, Rbm4b,
Rbm5, Rdm1, Rftn2, Rgs10, Rnase6, Rnf114, Rnf167, Rnh1, RP23-92D22, Rpl10-ps3, Rpl10a-ps1, Rpl11, Rpl13a, Rpl14-ps1, Rpl15-ps3, Rpl17, Rpl18a, Rpl19, Rpl21, Rpl22, Rpl23, Rpl23a, Rpl26, Rpl3, Rpl30,
Rpl31-ps8, Rpl32, Rpl35, Rpl36, Rpl36a-ps2, Rpl36a, Rpl37a, Rpl37rt, Rpl38-ps2, Rpl41, Rpl7, Rpl7l1, Rpl9, Rplp1, Rplp2, Rps11, Rps12l1, Rps13-ps2, Rps14, Rps15a, Rps16-ps2, Rps17, Rps18, Rps19, Rps20, Rps21,
Rps23-ps1, Rps24, Rps25, Rps26, Rps27, Rps27a-ps2, Rps28, Rps29, Rps3, Rps3a1, Rps4x, Rps5, Rps6-ps4, Rps9, Rpsa-ps10, S100a8, S100a9, Samhd1, Samsn1, Sat1, Satb1, Sbds, Scpep1, Selenop, Serinc1,
Serinc3, Sgip1, Sgms1, Shisa5, Sigirr, Sirpb1c, Sirt3, Skap2, Slc15a2, Slc18a1, Slc25a36, Slc25a45, Slc38a6, Slc40a1, Slfn2, Slpi, Snhg11, Snx6, Specc1, Srpk2, Srsf5, Srsf7, Ssbp2, St8sia4, Stom,
Stx5a, Tank, Tbxas1, Tcf4, Tet2, Tfec, Tgoln1, Tia1, Tifab, Tnfaip8l2, Tlr7, Tmcc1, Tmem127, Tmem50a, Tmem72, Tmsb10, Tmsb4x, Tpt1, Trf, Trim12a, Trim30a, Trpv2, Ttc5, Tulp1, Txnip,
Tyrobp, Uba52, Ube2w, Ugt1a7c, Unc93b1, Uqcrh, Use1, Uty, Vcam1, Vgll4, Vps26c, Wdfy1, Wdr31, Xlr3b, Zbtb20, Zc3h11a, Zfas1, Zfp110, Zfp207, Zfp280d, Zfp950, Zfp113

Study: GSE75579
